TAP1
Homo sapiens, Harmonizome dataset CM4AI KOLF21J CRISPRi Gene Perturbation Atlas

transporter 1, ATP-binding cassette, sub-family B (MDR/TAP). The membrane-associated protein encoded by this gene is a member of the superfamily of ATP-binding cassette (ABC) transporters. ABC proteins transport various molecules across extra- and intra-cellular membranes. ABC genes are divided into seven distinct subfamilies (ABC1, MDR/TAP, MRP, ALD, OABP, GCN20, White). This protein is a member of the MDR/TAP subfamily. Members of the MDR/TAP subfamily are involved in multidrug resistance. The protein encoded by this gene is involved in the pumping of degraded cytosolic peptides across the endoplasmic reticulum into the membrane-bound compartment where class I molecules assemble. Mutations in this gene may be associated with ankylosing spondylitis, insulin-dependent diabetes mellitus, and celiac disease. Two transcript variants encoding different isoforms have been found for this gene. [provided by RefSeq, May 2014] (NCBI Entrez Gene Database, 6890)

Set type: gene perturbation
Association: gene-gene perturbation associations by differential expression of gene A following perturbation of gene B
Measurement: gene expression by RNA-seq

Increased expression (249):
DPM3, PLAC8, CCDC152, SCIN, CCDC184, ITGB7, EYA4, KCNK4, KLK5, TNC, TACSTD2, LIME1, OR2F1, OR10A2, HSPB6, MCHR1, FBXO39, TMEM238L, CNR2, DEUP1, TCP11L2, FSCN3, TMPRSS11E, LCN12, SUSD2,
DRP2, CD70, VILL, TSGA13, NYAP2, HES3, TM4SF20, AGTR1, SLC46A2, SERPINA10, CHRND, SLC6A1, FAM180A, SLC6A4, DNAJC5G, SCG2, ROBO4, NPPC, NPPB, BSND, TNFSF15, HAO2, NRROS, TRPV6, TNFRSF9,
PTGER4, PRODH, MS4A15, LRRC10B, CELA1, COPZ2, TRIM73, ARSF, UMOD, ARHGAP36, OLIG1, KCNRG, LILRB3, RSPO1, GYPB, GPR26, GPR21, ADAD2, HBZ, FAM240A, FIMP1, FOXN4, PDF, SLC2A5, ABCC11,
DOK7, TSPAN8, CIROZ, FAM228A, F5, PRRC2B, ROPN1L, C1orf232, CTXND1, SERTM2, SEPTIN12, CHCT1, GARIN1A, DIPK1C, CFAP141, MACROH2A2, RAG1, MROH5, PLEK2, MAGEB1, MAP1LC3C, PTPRC, PRB2, ZNF433, LIPF,
DNAI2, NCAN, MS4A6E, HNF4A, IRF5, DAO, TAS1R1, C7, TMEM179, KCNT1, MIA, DMBX1, UROC1, NR1I3, OR52D1, OR8D4, FOLR1, ABCA10, FNDC1, FNDC8, KCNA6, DNAH12, CLDN34, AQP3, CLRN1,
KRT222, SMIM23, BPIFB4, ADAM7, TP53AIP1, P2RX7, TBC1D26, ABHD1, ECM1, KMO, CD177, SCGB1A1, MAGEB17, TSPAN18, RASGEF1A, CHRFAM7A, PAG1, PKDREJ, APOC4, TPPP2, DMRT2, DND1, HIGD2B, CD27, DCT,
GCGR, ADCY4, IL27, HPGDS, FCER1G, ANKRD53, TF, CYS1, CAGE1, RASGRP3, CHRNA1, SVOP, SAMD5, ZC3H11D, UTS2R, SPEF1, VSTM1, LY96, CFI, KRT78, MDN1, KIR2DS4, AGBL1, OR6B1, XPOT,
CYP3A43, SGK2, NLRP6, CHRDL2, CEACAM20, SLC38A3, SLC10A4, TECRL, CHRM1, CORO6, DEFB134, TSHZ2, OR14A16, IKZF3, RNASE1, HIC1, GRIP1, SPHK2, TTC21B, NABP1, PID1, RNF169, ADM5, ZNF749, SDR42E2,
TAPBPL, PTCH2, MAPK8IP2, URM1, RC3H2, DOC2B, SLC44A4, PROKR2, TRPC4, KREMEN2, ARHGEF2, MELK, DCDC1, UNC119, BZW2, H2BC9, WASF1, ARMH3, PEX16, PSEN1, MAGED2, ELL2, SLC1A3, RBIS, KIF18A,
NXPH1, SPCS3, RIGI, TIMM10B, ADGRB3, RAN, AP3S2, STOM, CCDC172, C1QTNF6, ASXL3, ITIH5, RHOBTB3, SNX5, IKZF2, ZSCAN21, ITPKC, SMAD5, POMGNT2, SNTG2, GNB4, ZSCAN29, LTA4H, TTLL6

Decreased expression (107):
UPK2, CARD14, PIM2, CALB2, PIK3R5, CRTAC1, DMAC2, PTPN7, PRDM10, PLCXD3, PDGFRB, CELA2B, B4GALT1, SERPIND1, SMIM47, TTC38, FRMPD2, TMEM79, PFDN2, CXCL1, GABRA2, CLEC19A, PPP1R1B, CORIN, MYBPC1,
PCDHB4, TP53RK, EFEMP2, CLNK, TXLNA, ALDH18A1, FOXP2, MDGA1, RASL11A, ZNF750, VN1R1, TUBGCP5, IFI35, PFN2, AOC2, FAM151A, PLPPR4, PRDM7, SYNPO, CDH15, RAD21L1, AP3B2, SOCS1, SLCO2A1, ESYT3,
FNDC11, TBC1D17, BRMS1, ABTB2, NDE1, KLHDC7A, UBAP2L, BABAM1, PRPF38B, GPR137C, RGN, ZNF579, ATCAY, KLHL25, HTR2B, RUSC1, GMPR, MTFP1, OTOG, SLC25A20, ZNF792, TTC29, SMAD1, COX7A2L, EEF2K,
CPVL, SPRY1, ZDHHC4, ZNF550, ZNF397, TGDS, PRAG1, DYRK1A, LAS1L, AOAH, CMTM1, TIMM23B, ENPP1, UNC5A, OSBPL11, UBE2E1, ZSCAN25, NUP50, UBL5, DPM2, NAT10, ARMC6, MAD1L1, GTF2E1, GPR107,
RCOR1, FBXL19, SNRPN, NUP214, STOML2, TNK1, GATM
